Organism: Homo sapiens
Source: Enrichr library LINCS L1000 Chem Pert Consensus Sigs
Set type: genes differentially expressed after treatment with a drug or compound
Resource: https://maayanlab.cloud/sigcom-lincs/#/Download

Up-regulated or higher (239):
ZFAND5, SLC2A10, SLC7A11, HSPA1A, PHGDH, MICB, HSPE1, EIF2AK3, BTG1, SPEN, LTB, ARAP2, RYBP, TNFAIP2, ISG20, CXCL8, GRB10, ITCH, KDM7A, BIRC2, UBB, PAPOLA, NAA16, MUC5B, SLC1A4,
STIP1, HSPD1, FHL2, P4HA2, SLC7A1, ZNF222, CHORDC1, HBEGF, TSC22D3, RBM39, XBP1, IFNGR1, CRYAB, BAG3, SLC38A2, ABHD4, NOTCH1, DDIT4, NPIPA1, VCAM1, CYBB, JUN, HSPA8, SPATS2L, NUPR1,
OSER1, AKAP8L, UGDH, PPP1R15A, HSPA2, TCEAL9, HBP1, DYNC1LI2, GAREM1, SYBU, HSPA6, SH3BGR, MRPL18, ATF4, KLF6, ARHGEF2, SLC3A2, CTH, ATG101, CXCL2, DNAJB2, CA2, DNAJC3, KDM5A, CXCL13,
RGS1, DDIT3, USP47, KCTD5, FICD, CBS, ZBTB38, IFRD1, PTX3, ZCCHC8, DNAJB4, GADD45A, JMJD6, SQSTM1, CACYBP, PRRC2C, CD55, FXR1, PRR4, MAFF, CREB3L2, SLC39A14, CHD1, GNE, IFI27,
RSRC2, TFG, KIF5B, SERINC1, NR1D2, RLF, EIF5, NFAT5, PSEN1, SMIM7, STATH, EIF2S2, PER1, IER5, CREBBP, WASL, ZBTB43, LST1, ZNF410, IST1, YTHDC1, MAP1LC3B, NAMPT, TSPYL2, CEBPB,
ZRSR2, ANKRD12, TGFBI, CHAC1, U2AF1, GFPT1, ZNF394, PSAT1, BTG3, MKNK2, ZC3HAV1, PER2, DNAJB1, HSPA9, HERPUD1, INHBE, FOXO3, DNAJA1, DUSP10, SELE, NFIL3, MED13, HSPA5, ZFP36, ARMCX3,
ZNF165, TNFRSF10B, BEX3, LIN37, PSAP, SPR, AHSA1, MTHFD2, TNFAIP3, PELI1, XPOT, RUBCNL, MAFB, BRD2, GABPB1, CDKN1A, SETD5, SERTAD2, PCK2, SEC24A, NOTCH2NLA, CEBPG, IRS2, HMOX1, RNMT,
ACBD3, SIRT1, CCDC59, LARP6, GADD45B, MBNL2, RELB, TRIB3, BIRC3, GABARAPL1, SLC7A5, HSD17B7, PMAIP1, UAP1, ELF1, KLHL21, SUCO, HSPA13, DENND1B, SCRG1, VEGFA, SPAG9, SERPINH1, ATF3, ZC3H11A,
DNAJB9, BRD4, HYOU1, NXF1, ZNF473, NDEL1, STC2, HSPA4L, SARAF, CAPN6, EIF1, CNOT4, ASXL2, ARID4B, NGDN, HSP90AA1, ASNS, BSDC1, COL2A1, NFKBIA, ZBTB10, TPD52L2, HLA-DQA1, HSPB1, NPC1,
ZNF12, HSPH1, CHIC2, SECISBP2L, HSP90AB1, FOXO1, LRIF1, JUNB, TMEM176B, KLHDC10, FOXJ3, TCP1, MSX1, HIVEP1

Down-regulated or lower (247):
TLR4, RPS6KA1, RBPMS, ATP5F1D, IGSF3, NSG1, BUB1, HOPX, S100A7, ZNF185, DPYSL3, ADIPOQ, TMEM158, THOC7, MARCKSL1, PRSS3, TMEM223, TRIP13, SRPX, EFEMP1, HPGD, SERPINE2, TFRC, PBX1, PLGRKT,
CNN1, PRSS23, POP5, LEPR, CXCL12, HOXA10, GALNT11, ERMP1, RAB25, LAMA5, LMOD1, ARF3, AREG, CSGALNACT1, TMEM126B, SELENBP1, IARS2, ANAPC15, DEPTOR, ARHGDIB, CAV2, GJA1, FKBP1B, SERPINB6, NETO2,
LDOC1, CCNA2, CCNF, AOX1, GINS1, PRKAR2B, PLIN1, KANK1, SLURP1, FASTKD3, CRABP2, DHRS1, IL33, S100A8, DPM3, CDH1, FABP4, CAV1, LDB2, GTF2H5, HYAL2, CLIC3, CHRDL1, PLCB3, HSD11B1,
AKAP1, PRDX2, TYRP1, SOX11, NR2F1, APMAP, IGF2BP3, GPR37, IGFBP4, SDC1, MRPL57, PTTG1, SLC37A4, ARHGAP29, EREG, NDUFA7, MRPS16, MRPL12, TMEM164, MALL, PTGER2, EPN2, GNG11, TYR, MAGEA3,
CD36, VSNL1, TPGS2, CCDC85B, PPA2, NEK2, TGM2, NDN, NT5DC2, SLC3A1, VCAN, LRRC17, AMD1, TP53I3, PLK1, FABP5, RECK, S100A9, AOC3, TPM2, CDC25B, MYOF, F2R, GPD1L, ADD3,
MGLL, KIF4A, HBB, PPP1R14B, SLC1A1, STON1, STOM, DHRS11, OLFM4, MAD2L1, ASPH, TNC, NMU, POLR2L, PLAAT4, CBR4, CD320, SPON1, DLGAP5, TIMM8B, PRMT2, F12, KIF20A, DYNLT1, BIRC5,
TM4SF1, ID4, PLN, ADARB1, TFF1, RCN2, CLCA2, SUCLG2, CRYBG1, RRM2, NID2, HLTF, SPRR1B, TBC1D16, PEBP1, FHL1, ACTG2, MAGEA6, POSTN, PDZRN3, HEBP2, SERPINB3, NRGN, DAG1, UBL4A,
PDHB, GM2A, B4GAT1, RAB40B, IMPDH2, POLE2, PLAAT3, TMSB15A, GREM1, AKR1B10, PPARG, ALDH3A2, B4GALT6, PRC1, CXADR, PMEL, TOP2A, FST, GSTT1, TMT1A, NDUFA3, DES, EXOSC7, SFRP1, KRT1,
NIPSNAP1, LOXL1, ADIRF, PCNA, SEMA3F, TIMM13, STMN1, DUOX2, PDE4B, EPB41L4B, CFI, ATP5IF1, TIMM9, ITGB5, CA12, DCT, GSTM3, CPS1, GPX3, NTS, AGBL5, GSTA4, IMPA2, PTGIS, ESR1,
NHP2, ADGRF5, COL1A2, APEH, TZMP1, TSPAN13, PDLIM3, AKR7A2, NREP, SPTSSA, MMD, CTSC, FBLN1, ATP5MC1, KANK2, EMCN, CDK1, ELK3, HMG20B, LAMP5, CDC20, PITPNC1

Set: Puromycin
